Gene list: Secretome calvariae mouse, PMC6901558 (Table1)
Species: Mus musculus
Database: Enrichr library Table Mining of CRISPR Studies
Study: PMC6901558
Set type: hits from tables of published CRISPR screens

Genes (127):
A2m, Acan, Adam15, Aebp1, Ahsg, Alpl, Anxa1, Anxa2, Anxa5, Anxa6, Bgn, Bmp1, Calu, Ccdc80, Cd109, Cdsn, Chadl, Chi3l1, Clec11a, Clec3a, Clec3b, Clu, Cnmd, Col11a1, Col11a2,
Col12a1, Col14a1, Col18a1, Col1a1, Col1a2, Col2a1, Col3a1, Col4a1, Col5a1, Col5a2, Col6a1, Col6a2, Col6a5, Col9a1, Col9a2, Comp, Crtap, Csf1, Cspg4, Cst3, Ctsb, Ctsd, Ctsl, Ctss, Dag1,
Dcn, Dkk3, Efemp2, Emilin1, Epyc, Fbln1, Fbln2, Fbln5, Fmod, Fn1, Fstl1, Gpc1, Hapln1, Hmcn1, Hspg2, Igf2, Igfbp5, Igfbp7, Itih1, Itih2, Itih3, Lama4, Lamb1, Lamc1, Lcn2,
Lgals1, Lgals3, Loxl3, Matn1, Matn2, Matn3, Matn4, Mif, Mmp12, Mmp13, Mmp2, Mmp3, Psap, Neo1, Nid1, Nid2, Nptx1, Nucb1, Ogn, Olfml3, Omd, Mia, Pcolce, Postn, Prg4,
S100a10, S100a11, S100a13, S100a6, S100a8, S100a9, Sema7a, Serpinb2, Serpine1, Serpine2, Serpinf1, Serpinh1, Spp1, Smoc2, Sparc, Tgfb1, Tgfbi, Thbs1, Thbs2, Timp1, Timp2, Tnc, Tnn, Ucma, Vasn,
Vcan, Vit
